Fluvoxamine (maleate)_LoVo
Homo sapiens, Harmonizome dataset Tahoe Therapeutics Tahoe 100M Perturbation Atlas

Fluvoxamine (maleate) perturbation in LoVo cell line (Tahoe Therapeutics)

Set type: drug perturbation
Association: gene-drug perturbation associations by differential expression of gene following drug perturbation
Measurement: gene expression by RNA-seq

Increased expression (100):
- INTS6 (integrator complex subunit 6)
- HSP90AA1 (heat shock protein 90 alpha family class A member 1)
- PDE4D (phosphodiesterase 4D)
- HNRNPA2B1 (heterogeneous nuclear ribonucleoprotein A2/B1)
- ZSWIM6 (zinc finger SWIM-type containing 6)
- KLF5 (KLF transcription factor 5)
- SLC12A2 (solute carrier family 12 member 2)
- ASPH (aspartate beta-hydroxylase)
- LOC105378220
- HSPA8 (heat shock protein family A (Hsp70) member 8)
- EGFR (epidermal growth factor receptor)
- FRMD5 (FERM domain containing 5)
- SPINK13 (serine peptidase inhibitor Kazal type 13)
- NPM1 (nucleophosmin 1)
- HNRNPH1 (heterogeneous nuclear ribonucleoprotein H1)
- RPS3 (ribosomal protein S3)
- LRRC23 (leucine rich repeat containing 23)
- IGF1R (insulin like growth factor 1 receptor)
- WWOX (WW domain containing oxidoreductase)
- HSPA5 (heat shock protein family A (Hsp70) member 5)
- PRELID2 (PRELI domain containing 2)
- PDZD8 (PDZ domain containing 8)
- RPS12 (ribosomal protein S12)
- CTBP2 (C-terminal binding protein 2)
- NABP1 (nucleic acid binding protein 1)
- HSP90B1 (heat shock protein 90 beta family member 1)
- IFRD1 (interferon related developmental regulator 1)
- DNAJA1 (DnaJ heat shock protein family (Hsp40) member A1)
- SKP1 (S-phase kinase associated protein 1)
- EXT1 (exostosin glycosyltransferase 1)
- SPTAN1 (spectrin alpha, non-erythrocytic 1)
- AHNAK (AHNAK nucleoprotein)
- CRIM1 (cysteine rich transmembrane BMP regulator 1)
- SLC5A3 (solute carrier family 5 member 3)
- PGK1 (phosphoglycerate kinase 1)
- FUS (FUS DNA/RNA binding protein)
- DDX5 (DEAD-box helicase 5)
- JARID2 (jumonji and AT-rich interaction domain containing 2)
- NPTN (neuroplastin)
- LIMCH1 (LIM and calponin homology domains 1)
- HSPH1 (heat shock protein family H (Hsp110) member 1)
- HIVEP2 (HIVEP zinc finger 2)
- ATP2B1 (ATPase plasma membrane Ca2+ transporting 1)
- TPI1 (triosephosphate isomerase 1)
- VTI1A (vesicle transport through interaction with t-SNAREs 1A)
- BNIP3L (BCL2 interacting protein 3 like)
- RPL18 (ribosomal protein L18)
- NAP1L1 (nucleosome assembly protein 1 like 1)
- ZNF638 (zinc finger protein 638)
- ERRFI1 (ERBB receptor feedback inhibitor 1)
- PDIA4 (protein disulfide isomerase family A member 4)
- PEAK1 (pseudopodium enriched atypical kinase 1)
- LGR5 (leucine rich repeat containing G protein-coupled receptor 5)
- PIK3R3 (phosphoinositide-3-kinase regulatory subunit 3)
- TMED3 (transmembrane p24 trafficking protein 3)
- FNDC3B (fibronectin type III domain containing 3B)
- PLOD2 (procollagen-lysine,2-oxoglutarate 5-dioxygenase 2)
- RCC1 (regulator of chromosome condensation 1)
- HDLBP (high density lipoprotein binding protein)
- CALM1 (calmodulin 1)
- DYNC1H1 (dynein cytoplasmic 1 heavy chain 1)
- AEBP2 (AE binding protein 2)
- GMDS (GDP-mannose 4,6-dehydratase)
- NR4A3 (nuclear receptor subfamily 4 group A member 3)
- MSH4 (mutS homolog 4)
- AHNAK2 (AHNAK nucleoprotein 2)
- PTGES3 (prostaglandin E synthase 3)
- CCSER1 (coiled-coil serine rich protein 1)
- SETX (senataxin)
- MGAT5 (alpha-1,6-mannosylglycoprotein 6-beta-N-acetylglucosaminyltransferase)
- APLP2 (amyloid beta precursor like protein 2)
- UMAD1 (UBAP1-MVB12-associated (UMA) domain containing 1)
- HOMER1 (homer scaffold protein 1)
- RIMKLB (ribosomal modification protein rimK like family member B)
- TNRC6B (trinucleotide repeat containing adaptor 6B)
- GULP1 (GULP PTB domain containing engulfment adaptor 1)
- LGALS12 (galectin 12)
- RPS19 (ribosomal protein S19)
- APP (amyloid beta precursor protein)
- BBS9 (Bardet-Biedl syndrome 9)
- MT2A (metallothionein 2A)
- MACROD2 (mono-ADP ribosylhydrolase 2)
- RERE (arginine-glutamic acid dipeptide repeats)
- SLC38A2 (solute carrier family 38 member 2)
- DDX3X (DEAD-box helicase 3 X-linked)
- PTPRB (protein tyrosine phosphatase receptor type B)
- TRAPPC9 (trafficking protein particle complex subunit 9)
- LUC7L3 (LUC7 like 3 pre-mRNA splicing factor)
- MYH9 (myosin heavy chain 9)
- CATSPERB (catsper channel auxiliary subunit beta)
- SERINC5 (serine incorporator 5)
- MORF4L2 (mortality factor 4 like 2)
- LGR4 (leucine rich repeat containing G protein-coupled receptor 4)
- PRKDC (protein kinase, DNA-activated, catalytic subunit)
- MAD1L1 (mitotic arrest deficient 1 like 1)
- DST (dystonin)
- LPP (LIM domain containing preferred translocation partner in lipoma)
- RACK1 (receptor for activated C kinase 1)
- KDM3A (lysine demethylase 3A)
- DAPK1 (death associated protein kinase 1)

Decreased expression (100):
FLNB, RPS6, GPRC5A, GAPDH, MDM2, SLC7A11, EPS8, VCL, PRSS3, UBE2H, CALB1, PABPC1, TXNRD1, TJP1, LRRFIP1, DSG3, RPLP1, ITGA2, ITGA6, PKP2, RAP1B, TRIM2, TBC1D8, LAMA4, P3H2,
SLCO1B3, BAIAP2L1, GOLGA4, RPLP0, ETNK1, C6orf132, WWC1, ACTG1, SHROOM3, SNX9, MYOF, RPS25, ANXA11, THSD4, TBL1XR1, FOXO1, HLA-B, RIGI, SERPINB5, KLF3, ATP5F1B, CYSTM1, VPS37B, DIAPH1, ACTN4,
CLDN4, F3, NT5C2, PLAC8, SEC31A, RPL34, ELF3, MON2, TNRC18, ITPRID2, POTEF, RPS23, ANKRD11, ANXA2, PCDHB16, MX2, GCNT3, RAB7A, TAX1BP1, FERMT1, GARS1, STAT1, RTN4, NOSTRIN, WARS1,
AHCYL2, SLC7A1, RHPN2, LAMC2, SH3RF2, B4GALNT3, SREK1, EGR1, EREG, EIF1, UBE2R2, ARHGAP26, PLAUR, TMEM45B, USP15, PTEN, RPL13A, IFI6, RAB5A, PTPN12, RPS8, EPHA2, TNFRSF10B, SLC35A3, SREBF2
